Gene list: Piroxicam_KATO III
Species: Homo sapiens
Database: Harmonizome dataset Tahoe Therapeutics Tahoe 100M Perturbation Atlas
Description: Piroxicam perturbation in KATO III cell line (Tahoe Therapeutics)
Set type: drug perturbation
Association: gene-drug perturbation associations by differential expression of gene following drug perturbation
Measurement: gene expression by RNA-seq

Increased expression (100):
VEGFA, FTH1, PPDPF, FTL, HYOU1, P4HB, CLDN4, RPS3, CST3, SEC61A1, KRT18, PDIA6, SRRM2, MYH9, PPP1R15A, AREG, ANKRD11, EEF1A1, AKAP9, GOLGA4, ITGB4, KLHL29, PLEC, RPL23, ANXA1,
BRD2, PCDH1, CLDN7, PGM3, CALR, HERPUD1, SET, EIF4H, SREBF2, NFE2L1, LRP5, EIF2S2, NUPR1, CDK2AP2, FAM13A, TMED2, LRRC59, RPS19, GARS1, PRPF8, BRD4, EEF2, RPL36, MUC3B, RPS12,
SLC7A5, RPL18, EIF4B, RPL37A, MBNL2, SSR1, CAPN8, SEPTIN9, S100A11, GFPT1, KMT2D, RPS2, ANXA11, LENG8, ARHGDIA, UNC5B, MMP24OS, BCL2L1, MYOF, RPS18, SUPT5H, NCOR2, BNIP3L, OGT, PRRC2A,
LAMA5, ZFP36, SRRM1, APLP2, UBE2D3, DNAJB9, PTPRH, CTBP2, HNRNPUL1, ITGA3, S100P, TMF1, RPS6, EPHA2, RNASE1, LRRFIP1, SF3B1, MLPH, RPS17, RNPS1, MANF, RACK1, MUC5AC, OPTN, SERF2

Decreased expression (100):
FGFR2, NPSR1, GMDS, HSPA5, CTNNB1, CEACAM6, HSD17B12, SCD, PGK1, CANX, AHNAK, MAML2, TMEM123, TBL1XR1, TPT1, CDK6, ANXA2, CD2AP, LMO7, LPP, YWHAZ, PARP14, EHBP1, AHR, INSIG1,
GPRC5A, GAPDH, PTPRK, CEMIP, HNRNPA2B1, TRPS1, ATP1B1, ACACA, CD46, EMP1, SAMD12, ACSL3, PTMA, PDIA3, MCU, LOC112694756, NF1, PHF14, EPCAM, EXOC4, CTNNA1, ASPH, MECOM, HMGCS1, LRBA,
S100A6, PRKCA, AGAP1, HSP90AB1, RTN3, FRMD5, PTK2, RPS24, FDFT1, RAB1A, TFRC, TM4SF1, DIAPH2, HLA-E, TCF12, CASK, ATF7IP2, SLC6A14, RPL35A, SYNE2, AGR2, ARHGAP32, IMMP2L, COBL, ARFGEF2,
EIF2AK2, ARL6IP1, TMTC2, XPO1, TNIK, PLEKHA5, HSPD1, PERP, MTUS1, MTHFD1L, ROCK2, ACSL4, USP34, CEACAM5, SPINT2, DLG1, POF1B, GNAS, PRKDC, SLC25A36, KRT8, DDX5, SETX, NCOA7, TAS2R14
